Gene list: MRE-269
Species: Homo sapiens
Database: Harmonizome dataset DeepCoverMOA Drug Mechanisms of Action
Link: https://pubchem.ncbi.nlm.nih.gov/compound/9931891
Set type: drug perturbation
Association: gene-small molecule associations by differential expression of gene following small molecule perturbation
Measurement: protein expression by mass spectrometry

High expression (100):
DNAH6, SGSH, KMT2B, PCBD2, HRH1, GALNT13, PAQR7, FKBP1A, ATP2C2, ITGB3BP, KIF27, HIPK2, CRADD, PNPO, TEN1, ANKRD13B, BFAR, CDCA4, B2M, ZNF845, RPL30, INO80D, TMPO, CCDC18, GALNT5,
CLN3, PIP4P2, ATL1, LIN7A, CCDC91, TMEM200A, COA5, DCLRE1B, ABHD4, SPCS1, MED10, TCF7L2, HJURP, KIAA1586, HNF4A, SEL1L3, SLC25A39, CDIPT, MARVELD3, PAFAH1B2, CLGN, NADK, PRPS1, EHF, GAS6,
NEU3, MT-CO1, POP4, NIP7, HNRNPA2B1, TECR, MIDN, RBSN, CBX5, CENPN, MPND, PCBD1, SNRPD1, WSB1, TRMO, TMEM38B, CCNQ, FKBPL, ELOC, RWDD3, ARFGEF1, MOB2, MYORG, MARCHF7, GATD1,
TOR4A, DIPK1B, SASH1, PEPD, IFIT1, GNB5, PGAM1, NOS3, PFKFB4, NFYA, ASPHD2, LMBRD1, PSMA8, MAST3, ETNK2, SLC39A3, DBNL, SNU13, RRAGC, PROSER3, ARHGEF35, NAA38, RECK, STARD10, CD81

Low expression (100):
- ZFHX2 (zinc finger homeobox 2)
- SNRPF (small nuclear ribonucleoprotein polypeptide F)
- MCFD2 (multiple coagulation factor deficiency 2, ER cargo receptor complex subunit)
- LRRC49 (leucine rich repeat containing 49)
- PITX1 (paired like homeodomain 1)
- KDELR3 (KDEL endoplasmic reticulum protein retention receptor 3)
- FGFR2 (fibroblast growth factor receptor 2)
- CCDC85B (coiled-coil domain containing 85B)
- MID2 (midline 2)
- JPT1 (Jupiter microtubule associated homolog 1)
- TIMM10 (translocase of inner mitochondrial membrane 10)
- GLRX (glutaredoxin)
- TIAM2 (TIAM Rac1 associated GEF 2)
- TTC3 (tetratricopeptide repeat domain 3)
- HEXD (hexosaminidase D)
- TRIM39 (tripartite motif containing 39)
- ATP8B1 (ATPase phospholipid transporting 8B1)
- CIB1 (calcium and integrin binding 1)
- COL14A1 (collagen type XIV alpha 1 chain)
- LCORL (ligand dependent nuclear receptor corepressor like)
- BPTF (bromodomain PHD finger transcription factor)
- BBS2 (Bardet-Biedl syndrome 2)
- NEIL3 (nei like DNA glycosylase 3)
- LTBR (lymphotoxin beta receptor)
- NOMO1 (NODAL modulator 1)
- PXN (paxillin)
- ALYREF (Aly/REF export factor)
- COL6A6 (collagen type VI alpha 6 chain)
- ABCA13 (ATP binding cassette subfamily A member 13)
- SERF2 (small EDRK-rich factor 2)
- ST6GALNAC4 (ST6 N-acetylgalactosaminide alpha-2,6-sialyltransferase 4)
- TBPL2 (TATA-box binding protein like 2)
- TIMM8B (translocase of inner mitochondrial membrane 8 homolog B)
- LAPTM4A (lysosomal protein transmembrane 4 alpha)
- NKAPD1 (NKAP domain containing 1)
- FAM221A (family with sequence similarity 221 member A)
- SUPT7L (SPT7 like, STAGA complex subunit gamma)
- TOX2 (TOX high mobility group box family member 2)
- AGAP1 (ArfGAP with GTPase domain, ankyrin repeat and PH domain 1)
- SPATA2 (spermatogenesis associated 2)
- APOBEC3G (apolipoprotein B mRNA editing enzyme catalytic subunit 3G)
- SOAT1 (sterol O-acyltransferase 1)
- STX4 (syntaxin 4)
- MARK4 (microtubule affinity regulating kinase 4)
- CACNB3 (calcium voltage-gated channel auxiliary subunit beta 3)
- ELF4 (E74 like ETS transcription factor 4)
- ENOX1 (ecto-NOX disulfide-thiol exchanger 1)
- MYH11 (myosin heavy chain 11)
- MYNN (myoneurin)
- PMS2 (PMS1 homolog 2, mismatch repair system component)
- PACSIN1 (protein kinase C and casein kinase substrate in neurons 1)
- PTTG1IP (PTTG1 interacting protein)
- ALPK1 (alpha kinase 1)
- POMP (proteasome maturation protein)
- ZRSR2 (zinc finger CCCH-type, RNA binding motif and serine/arginine rich 2)
- SNAP91 (synaptosome associated protein 91)
- GLMP (glycosylated lysosomal membrane protein)
- NFYB (nuclear transcription factor Y subunit beta)
- PLEKHG5 (pleckstrin homology and RhoGEF domain containing G5)
- SLC12A4 (solute carrier family 12 member 4)
- MRPL12 (mitochondrial ribosomal protein L12)
- ZNF616 (zinc finger protein 616)
- SPCS3 (signal peptidase complex subunit 3)
- ZMYM6 (zinc finger MYM-type containing 6)
- PTMA (prothymosin alpha)
- UBXN2A (UBX domain protein 2A)
- CDX2 (caudal type homeobox 2)
- TRIAP1 (TP53 regulated inhibitor of apoptosis 1)
- TOMM5 (translocase of outer mitochondrial membrane 5)
- CDC26 (cell division cycle 26)
- ZC3H10 (zinc finger CCCH-type containing 10)
- CLN8 (CLN8 transmembrane ER and ERGIC protein)
- HGH1 (HGH1 cochaperone)
- TUSC2 (tumor suppressor 2, mitochondrial calcium regulator)
- ATP5PF (ATP synthase peripheral stalk subunit F6)
- MPDU1 (mannose-P-dolichol utilization defect 1)
- TESK1 (testis associated actin remodelling kinase 1)
- CARD8 (caspase recruitment domain family member 8)
- ADARB1 (adenosine deaminase RNA specific B1)
- YAF2 (YY1 associated factor 2)
- PLEKHB1 (pleckstrin homology domain containing B1)
- SC5D (sterol-C5-desaturase)
- NEK3 (NIMA related kinase 3)
- ARHGAP45 (Rho GTPase activating protein 45)
- CCDC66 (coiled-coil domain containing 66)
- BMPR2 (bone morphogenetic protein receptor type 2)
- LTAP1 (lipid transport auxiliary protein 1)
- SLC19A2 (solute carrier family 19 member 2)
- CA8 (carbonic anhydrase 8 (inactive))
- OPHN1 (oligophrenin 1)
- POLR2I (RNA polymerase II subunit I)
- UBXN8 (UBX domain protein 8)
- TMEM41B (transmembrane protein 41B)
- SMOX (spermine oxidase)
- ERH (ERH mRNA splicing and mitosis factor)
- PRF1 (perforin 1)
- ENOX2 (ecto-NOX disulfide-thiol exchanger 2)
- GALT (galactose-1-phosphate uridylyltransferase)
- HSBP1 (heat shock factor binding protein 1)
- C1orf50 (chromosome 1 open reading frame 50)
